Organism: Homo sapiens
Source: Enrichr library Sciplex Drug Perturbation Signatures 2025
Set type: genes differentially expressed after treatment with a drug or compound
Resource: https://jaspar.elixir.no/

Up-regulated or higher (498):
DNAJC22, FAU, SPATS2L, NEDD1, GNS, BCAR1, CDH18, RTN3, ANKRD17, TOP1, EEF1A2, HERC1, NCBP1, JMJD1C, NCKAP5, ARHGAP11B, ADNP, GTF3C2, MALRD1, PPP2CB, CD63, IST1, CHKA, ESR1, SH3BP5,
KMT2C, CUX1, RPS6KB1, POGK, MAP2K5, CD151, SPNS1, KIF13A, MICU2, FHIP1A, ACIN1, ABCC1, BCAP31, CYB561, NPEPPS, PAPOLA, SETD5, TMF1, POLG2, MARCHF3, RPS17, BCL7A, UBC, ATP1B1, GNPTAB,
APPBP2, CLDN3, TPT1, ERP29, NPDC1, PIP5K1B, RBM25, EHBP1, INSIG1, NUP54, MECOM, UPF1, TRAF3, GLYR1, SRPK2, CDC73, USP32, HUWE1, DNM3, REV3L, OST4, PTPRA, NEK7, DST, OSBPL8,
GLG1, SIPA1L1, PIGL, KDM2A, P4HB, CERS2, PIKFYVE, SPG11, LTAP1, NUMA1, KATNBL1, NOL8, SSR4, SOS1, STC2, KIF1B, CLU, HSP90B1, H2AZ2, FAM120A, MPG, PUM2, ABL2, UBE2G2, NELFB,
RBBP8, PLCXD3, RALGAPB, CEP350, PTRH2, KBTBD2, NBEAL1, METTL16, TFF1, TAPBP, UST, ZNF496, LEPROT, PDIA4, SLC7A2, NHSL1, TASOR2, TMTC2, STXBP5, CPSF7, SEZ6L2, TUG1, RAPH1, UBL4A, UBR5,
GREB1L, CEMIP2, TGOLN2, TRAPPC13, CYP1B1, RABEP1, FRYL, PCDHB16, KRT18, ARHGAP35, ILF3, PRKDC, SRGAP1, LRP8, PSMA6, BRCA2, TACSTD2, SLC39A11, SAMD12, TMEM123, KDELR1, ATP5MC2, FARS2, ZHX3, BRD9,
CADPS2, H2AC6, RNF213, DYM, NDUFS8, GDE1, TMEM165, SDF4, SPG7, PPP3CA, TBC1D9, WWP2, CTSD, COMMD1, MAP3K1, TFF3, MBOAT7, PPP2R5E, MAST4, BSG, SIL1, FANCD2, JTB, ARID4A, MSI2,
CKAP4, GAPVD1, UBAC2, TUBD1, SLC2A4RG, PRKCH, TEX14, CCDC7, LNPEP, MRM2, ATP8B1, ATP6V1G1, TRIM37, CHLSN, TIMM17B, NOTCH3, SULF2, ELOVL6, COX6C, RBFOX2, AMBRA1, SLC19A2, PDGFA, EMP2, HNRNPAB,
VPS13D, SND1, IGFBP4, WDR45B, DHX36, TPD52L1, AHNAK, LUC7L3, PRPF8, NAP1L1, MTA2, ITSN2, PHYKPL, E2F7, SLC30A5, ANXA11, CALU, PPFIA1, PGP, FANCC, TOMM20, TMEM44, DMWD, CENPI, PAIP1,
ATP1A4, UBE2I, EIF2AK3, TMEM64, FAM193A, COP1, SLC25A29, ASTN2, SOD1, MUSK, MED13, POLR2A, NUCKS1, ABHD2, ZNF804B, SECISBP2L, MDK, WIPI2, SMURF1, PSMC3, LARP1, TMEM238, ZDHHC24, CRABP2, PHLPP2,
ZBTB4, MELK, HLA-E, ST8SIA6, RPN2, HSPH1, IGSF3, PKM, MZT2A, PACS1, SLC27A4, RET, GNAI2, MAL2, SRMS, DNM2, KMT2E, VCP, UNC13D, GPBP1L1, SCD5, AFTPH, USP7, ATRAID, TMEM39A,
SPC24, SMC3, SLC6A14, ZNF251, SATB2, SFTPA2, GULP1, PGPEP1, LPCAT1, IGF2R, MLH3, NRCAM, GPALPP1, CMC2, SRGAP2B, PIP4K2A, THSD4, MAN2A1, PDZRN3, PEAK1, CPA6, CDIPT, RGS6, APP, KTN1,
NPAS3, E2F1, PRRT3, MAPKAP1, CALCR, SQLE, NKAIN1, DHCR7, KIAA0232, SLC38A2, TRIM33, CELSR2, SNTB2, KIAA0319L, NRG3, TSPAN13, SERPINA3, RNF138, SCYL2, LGALS3BP, CLTC, FMR1, CERT1, CLSPN, PRRC2A,
ABL1, MESD, CDKAL1, IFITM3, ZFAND3, CPT1A, SENP5, FBXW8, CELF1, ERBB4, LY6E, PHLPP1, NDUFA13, DNAJB6, ATAD2, DERL1, CNNM2, BRI3BP, VKORC1, DENND1B, QRICH1, ATP13A1, NINL, LTN1, SLC25A17,
STRN3, RB1, GNB1, STT3B, AK1, LSR, DNASE2, SLC12A2, R3HDM1, HOOK2, EMC2, EPHA6, ATP2A3, PLOD3, PDZD8, LRP5, PKP4, ELF2, HECTD4, HEATR6, FHIP2A, MBD5, QPRT, MYO5C, LARP4B,
LRBA, RPL21, RPS8, CST3, CCM2, PPP1R13B, RPL23, FAM168A, EFCAB14, SSH1, MAP7, CLDN7, SOX4, NAA50, SLC39A6, INTS6, NFE2L1, DIAPH2, GNAS, MIER1, CREB1, SLC38A10, SLC25A33, RAD51B, RPS27,
ELAPOR1, TMCC1, TALDO1, CDC25C, ZNF652, UBE2R2, MRTFB, FAF1, TNFRSF12A, KPNA1, BOD1L1, SBNO1, GPHRA, URI1, HNRNPUL1, GLCCI1, EPS15, SLC35E1, MEGF9, IMPDH1, LARGE1, CD46, PCDH9, CTCF, EEIG1,
DYNC2I2, TMEM164, BPTF, AAGAB, PABPC1, AKAP8L, TBC1D1, CBFA2T2, RPRD1A, FASN, KDELR2, GFRA1, ELP2, FAM91A1, DGKE, MINK1, P3H4, DNMT1, CSTF1, ELAVL1, TOP6BL, M6PR, MUC16, SF3B2, DDX27,
CACNA1D, ATXN10, VAV3, WWOX, RBL1, FZD6, SFPQ, ATP5F1E, NBEA, PTPRG, CNOT10, TMBIM6, MCCC1, LDLR, FERMT2, SREBF2, MACROD2, KMT2A, PRSS8, CERS6, SCD, ZNF431, ACACA, SORT1, POLK,
CENPB, PPIB, SLC7A1, CALR, ANKRD11, HSPA5, NCOR1, OSBPL9, YME1L1, PRKCSH, VIRMA, TCF7L2, TLE5, NEMP1, ATXN7, PPM1D, SMG1, TCF3, SCAP, RNF13, GOLGA8B, SFXN2, DRAM1

Down-regulated or lower (500):
SERBP1, PBX1, TASP1, MKLN1, THADA, ARHGAP24, CYFIP1, CCDC57, SETDB1, THOC7, NCOA2, DENR, EIF4G1, PPP1CA, SCAMP1, PKIB, VANGL1, TNRC6A, DHRS7B, DTWD2, ARHGAP21, EIF3D, ZC3H18, TFDP2, ZMYND8,
SUN1, MAP3K9, EPHA4, SETD3, GAPDH, VTA1, GABPB1, RB1CC1, MLPH, DDX17, VCL, TNFRSF10B, DTD1, SASH1, SPTLC2, ZCCHC7, ZHX2, DTNB, ARID1B, SEPHS1, MAP4K3, NIPBL, RAB11FIP3, PFKFB3, PRKCE,
PAWR, PCNX2, PDE7A, SIK3, ACTG1, CCDC6, HS6ST3, NUFIP2, DCDC2, PSMA3, DEPTOR, PCDH7, TMED8, H3-3B, CTTN, TBC1D12, ACTN1, ENSA, RPS6, PTCD3, AKAP9, MAP3K20, MCCC2, COX7C, ZZEF1,
RPL18, RPL28, GLO1, IGF1R, AOPEP, PRKCI, ABHD3, KIAA1958, SHISA9, EIF3I, RTF2, SP3, SPPL3, PRKX, SMIM14, CDK4, CLIC4, BAZ2B, IMMP2L, NOL11, PPA2, IPO9, ZNF566, RPL39, IVD,
COX6B1, GNAQ, HDGFL3, TMEM150C, JARID2, MTRFR, AHCYL1, ARHGAP1, SMARCC1, REPS1, ANK3, ARB2A, EIF5AL1, HNRNPA1, GNGT1, RPS2, C2CD5, GNPDA1, VTI1A, PITPNC1, KIF3B, ZC3H7B, TET2, NUDCD3, ABHD18,
MAPK8, ARHGAP10, MSH3, MNAT1, RAD21, NOTCH2, WASF2, RSL1D1, CLIC1, EPC1, PLEKHA5, SCUBE2, UBE4A, ADAM10, MYO16, MTDH, TRA2A, BRD3, WWC1, NOP53, GPATCH8, SLC9A2, ATOSA, SMG5, NAV2,
JAK2, RERG, COPE, MYO1B, UGCG, GOLGA2, FOXP1, DOCK7, TENT2, ACTR3C, MBNL1, IQGAP1, EZR, NCKAP1, FNBP1L, WWP1, CAPZA1, RALGAPA2, DDX42, AREG, RUSC2, PRR11, BLVRB, TCF25, SEMA3C,
CELSR1, CCDC138, PAFAH1B1, RASGRP1, ANKRD28, DTNBP1, NDUFS4, FNDC3A, RANBP17, ENO1, APOD, AGR2, CDK6, RPS16, HNRNPD, VRK1, JUP, LOC112694756, RAPGEF1, IFI6, PREX1, KRT8, TRIM56, TPM4, SMARCA4,
DDX6, CDC123, CLPX, PER2, RUNX1, GLI3, AGAP1, GTF3C4, DLG1, WNK1, PARN, AKAP13, UVRAG, NMD3, RPL31, TOPBP1, ATP6V1A, ZNF703, TAF1, RPL30, MYH9, ANP32A, MIDEAS, GNA12, ANP32B,
OSBPL10, LITAF, SYNJ2BP, HSPB1, CXXC5, CAPZB, MMADHC, RNASE1, IRS1, GSK3B, RPL7L1, CASK, ERC1, VPS72, PHF14, RBM10, NEDD9, GATA3, POTEF, PARD6B, SMAD3, PLCB1, EPCAM, NFATC2, SIDT1,
MIA2, LMNA, HSPD1, CREBBP, DNAJC1, SYT12, CDK19, SYAP1, COL18A1, RNF19A, RPS3, MKI67, EMCN, SLC35D2, B4GALT1, MAPK1IP1L, SMC1A, LYPD6B, UBE2D3, RGS12, FLNA, ZKSCAN1, NGLY1, EIF3H, EEF2,
CCDC14, CCDC125, GSE1, SCRN1, GALNT1, CCND1, TAOK3, SMG7, RPS27L, HLTF, N4BP2L2, BCL2, CSRP1, NCAM2, EEIG2, U2SURP, PDSS2, TUT7, PLK2, BDP1, KHDRBS1, CLIP1, STAG2, TMPRSS4, SNX4,
FNDC3B, RPL6, FAM234A, CAMK2D, MRTFA, TADA3, AP1G1, YWHAZ, CLSTN2, GFPT1, WDPCP, KYNU, ZFP36L2, UGDH, KIF18A, CABLES1, ASAP1, DSTN, ARHGEF10L, MBNL2, CHD4, SUCLG2, CBX3, HNRNPC, TUBGCP2,
UBE3C, BRD1, SH3BGRL, FOXA1, SPIDR, ADAR, MARCHF1, CBFB, PRKCA, IGSF1, ANO6, NEBL, ZNF33A, NCOR2, WWTR1, ESRP1, PNISR, ASAP2, NPTN, ASH1L, RPL13A, VGLL4, MED13L, NSMCE2, ZNF33B,
TPM1, RAB31, ATP9A, ACTN4, BAZ1A, LOC102724023, DLG5, EIPR1, MYOF, SPPL2A, CCSER1, MAP4K5, XIAP, BCAS1, VMP1, HADHA, DARS1, SEPTIN9, HIF1A, FRMD5, GOLGB1, CTNND2, LPP, MAPK14, INPP4B,
VEZT, ABCA5, APBB2, PRPF6, VAPB, IPO7, CALM2, SUPT16H, LUC7L, GOLGA4, SENP6, HNRNPA3, LUZP1, RORA, DOCK1, UXS1, MDM2, FOXO3, RHOBTB3, MCM6, DDX39B, ZRANB3, CAV1, MPP7, CHN1,
THBS1, GREB1, REEP3, CACNA1C, LYPD6, TUBA1B, TBC1D16, RFX7, ATXN1, CTNNA1, TTLL10, MACC1, ATXN7L1, TPRN, NMRAL1, TFAP2A, SETX, FXYD3, BCAS3, DPH6, TMSB4X, DDX1, PDS5A, CLASP1, PTPRK,
GMPS, BAG3, NCOA1, SNX24, UGGT1, CAMK1D, HS6ST1, CACNG4, BCL9L, BZW2, UACA, NCAPD2, TPD52, FZR1, CD81, RPSA, SLC35F5, KAT6B, KAZN, DAAM1, SCARB2, NVL, RAI1, NRP1, ZC3H13,
SNX29, EAPP, VKORC1L1, ITGB6, SLX4IP, IFI27, NUMB, FBXL20, TBX2, CFAP44, RPL32, RPL35, RPS11, YWHAE, MYO1E, NFX1, RPL7A, CKAP5, LCOR, ATRNL1, PIK3R1, USP8, SNAP29, TENM3, TRIM24,
USP14, DHX32, RPL10A, KLHDC10, PHC3, GSTO2, RTN4RL1, TMSB10, BRD10, SEC31A, WEE1, NFAT5, MAML3, ZNF91, TRIM28, MVP, ACBD6, SGCG, MAPK6, GMDS, HOMER2, RPTOR, YAF2, ABAT, NFIB

Set: MCF7 GLESATINIB(MGCD265) 10NM 24H
